Organism: Homo sapiens
Source: Enrichr library LINCS L1000 Chem Pert
Set type: genes differentially expressed after treatment with a drug or compound
Resource: https://clue.io/

Up-regulated or higher (52):
TANC2, GABBR2, TCP10L, IL16, EYA2, ATF7IP, ADCYAP1, ACTL7A, PROM1, EDEM1, NTRK2, ZNF148, ITGA2B, PVR, AAK1, PATJ, APMAP, ATP5F1D, JUN, KLF9, GAPDH, NOX4, PRNP, NR2E3, TALDO1,
ARHGAP19, XK, KLHL26, DDB2, IL17RC, ATP2A3, PSMB8, ESR1, HNRNPA3, ADAM11, CTAG2, NOX5, RENBP, DDX31, HSPG2, ATP2B1, HUS1, CACNA1D, DKK3, SFN, INHBE, LOX, IQSEC3, FOXC2, HUNK,
CFH, PPP1CA

Down-regulated or lower (37):
ZNHIT6, TIMM17B, AP4E1, DLK2, ICAM3, ADI1, ARID5B, ZNF84, ESRRA, ZNF839, ZNF79, DEPDC5, ZNF783, ZNF93, POLR1HASP, ZP2, CD33, ZSCAN12, CEP83, CHKA, ZNHIT2, ZNRF4, APOC4, ZPBP, ZNHIT1,
ZRSR2, ZSCAN16, ZYX, AIMP2, ZZEF1, ZNF787, DIAPH1, APOD, ZNHIT3, AKR1C1, CNTNAP1, FHL1

Gene set: CPC017 ASC 24H-prostaglandin e2-10.0
